# Lapatinib DB01259 human GSE38376 sample 2583

Organism: Homo sapiens
Source: Enrichr library Drug Perturbations from GEO
Set type: genes differentially expressed after treatment with a drug or compound
Resource: http://www.ncbi.nlm.nih.gov/geo/

Up-regulated or higher (317):
ABHD17C, ACADM, ADGRG1, ADIRF, AHNAK, AHR, AIRE, AKR1A1, AKR1D1, ALDH2, ALDH9A1, ALPP, ANKRD33, AOC4P, ATP6AP1, ATP6AP2, ATP6V0E1, ATP6V1B1, ATP6V1F, ATP6V1G1, B2M, B4GALT5, BCAS1, BCKDHA, BMP7,
BRD2, BTG1, C12orf57, C17orf58, CA12, CAMK2N1, CAMLG, CAPN1, CCDC6, CD24, CD55, CDAN1, CDC42EP5, CDR2L, CFAP418, CIB1, CITED2, CITED4, CMTM8, CNDP2, CNN3, COBL, COMMD3, COMMD7, COPA,
COX4I1, COX5A, COX6C, COX7C, CPD, CPE, CRACR2B, CRIP2, CTAG2, CTSL, DAPP1, DBI, DDT, DDX51, DECR1, DENND11, DHRS3, DMC1, DNAJC28, DUSP1, DUSP19, ECHDC2, EDN1, EEF2, EGR1,
EIF2AK1, EIF3E, EIF3F, EIF3H, EIF3K, EIF3L, EIF4A2, EIF4B, ELAPOR1, ELF3, ERBB2, F2R, FAM120A, FBLN1, FBXL20, FBXO32, FKTN, FOXA1, FTL, GABPB2, GJC1, GLTP, GNS, GPNMB, GRB7,
GSDMB, GSTK1, GUCD1, H1-2, H2AC18, H2BC12, H3-3A, H3P6, HACD4, HIBADH, HIGD2A, HILPDA, HSD17B7, IER3, IFI6, IFITM2, IL10, IL18, IMPDH2, INIP, IRX3, ISG20, ITIH5, JUND, KLF9,
KLHDC2, KLHL24, KRT10, KRT7, LAIR1, LAMTOR2, LASP1, LGALS3BP, LILRB1, LILRB3, LITAF, LOC729603, LRRC26, LTA4H, LYPD3, MCEE, MED1, MGST3, MKRN1, MLPH, MRPL33, MSH3, MTSS1, MUC1, MUCL1,
MYC, MYL12A, MYL12B, MYO5C, NBPF9, NCCRP1, NCOA4, NCSTN, NDUFA3, NDUFB11, NDUFB2, NDUFB5, NLRP8, NOA1, NOP53, NPC2, NUBPL, NUCB1, NUPR1, OCIAD1, ORC6, P4HB, PABPC1, PDCD7, PDE4C,
PGAP3, PGRMC2, PITX1, PMPCB, PON2, PPA1, PPA2, PPT1, PRCP, PRDX6, PRSS8, PRXL2A, PSAP, PSMB10, PTGES, PTPRF, PTTG1IP, PURB, QARS, RAB11A, RAB11FIP1, RAB17, RAB25, RAB9A, REEP5,
REXO2, RHPN2, RN7SL1, RNASET2, ROCK2, RPL10A, RPL11, RPL12, RPL13A, RPL13AP6, RPL15, RPL17, RPL18, RPL18A, RPL19, RPL21, RPL23, RPL23AP64, RPL26, RPL3, RPL35, RPL35A, RPL36, RPL36AL, RPL37A,
RPL39, RPL4, RPL5, RPL7, RPL7L1, RPLP1, RPS11, RPS13, RPS16, RPS18, RPS20, RPS23, RPS25, RPS27, RPS27A, RPS28, RPS29, RPS3, RPS3A, RPS4X, RPS9, RPSA, RSL24D1, S100A4, S100A6,
S100P, SARAF, SAT1, SCARB2, SCGB1D2, SCGB2A2, SCNN1A, SDHA, SDHD, SEC11A, SELENBP1, SERF2, SHCBP1, SLC16A12, SLC25A23, SLC25A3, SLC25A51, SLC2A10, SLC39A1, SLC44A4, SND1, SNHG5, SPINT2, SQSTM1, SRARP,
SRRM2, SSR4, STARD10, SUN2, SUSD2, SYNJ2BP, TACSTD2, TAX1BP1, TBATA, TCAF1, TM7SF2, TMBIM4, TMED3, TMEM17, TMEM230, TMEM258, TMEM59, TMEM79, TMSB10, TOMM7, TP53INP2, TRIM2, TRPM4, TSPAN9, TSPO,
TUG1, UFC1, ULK1, USP49, VAMP8, VGLL1, VIPR1, VPS35, VPS51, VTCN1, WASHC5, WBP2, XBP1, ZC2HC1A, ZNF14, ZNF430, ZNF486

Down-regulated or lower (283):
PSMD14, TRMT112, UQCRQ, SLIRP, SDF2L1, CDK1, RPL23A, TSPAN13, ATP5MG, RUVBL2, RANBP1, CALM1, PTTG1, PSMD12, SNRPB, HES4, SNRPF, VDAC3, SUPT16H, S100A8, RPL39L, MAL2, GLRX5, CSE1L, TUBB,
TK1, H2AZ1, BOLA3, ADCY3, HSP90AB1, AHSA1, HNRNPD, AURKAIP1, MAPRE1, GLO1, ENO1, ACTB, MT1A, KPNA2, ATP5F1B, TUBB4B, PTGES3, FH, RPS7, UBQLN4, TUBA1B, GSPT1, YWHAH, MDC1, HSPE1,
RACK1, ECT2, OAZ1, SOD1, POMP, UBE2C, RANGAP1, TYMS, HMGN1, NOL7, STRA13, MCM6, POLE3, DERL1, TFDP1, FEN1, SACK1D, TOP2A, PSMA6, ATP5MF, EIF3I, CCT7, MCM7, VDAC1, CYB5B,
HSPD1, NDUFAB1, EEF1A1, IMP4, ASPM, GALK1, RPS12, LACTB2, CKS1B, CMC2, UQCRHL, SRRT, TUBA1A, ATAD2, ZMPSTE24, SQLE, CDC20, SPCS1, COX17, EPCAM, DKC1, TMSB4X, RPLP2, SNRPG, NSUN2,
YBX1, PRDX4, LDHA, PUF60, MRPS6, NUDC, CCND1, RBM22, PTTG3P, PARK7, PRDX1, PSMA5, PNP, GNAS, ODC1, CCNA2, CDC45, CCT8, EIF3B, RPN1, EHD1, PDCD5, AMY1C, GLDC, RPS24,
TPI1, CALM2, TUBA1C, EIF4A3, CNIH4, H19, CTPS1, UQCC2, HNRNPA2B1, EFHD1, PSMB1, HSPA8, CRELD2, CCNF, TXN, ATP5PD, SKIC8, DHRS2, SLC7A5, SLC25A39, S100A9, CFL1, CEBPB, HSP90B1, YWHAQ,
LDHB, DNAJA1, AP2S1, MT1X, TRA2B, MALSU1, MRPL24, ADSL, CDCA5, EIF1, SEC61G, ILF2, PPIAL4A, YWHAB, EMC7, EPN1, TFRC, DUSP23, DEK, CPS1, PGRMC1, EBNA1BP2, EIF4A1, LAGE3, STIP1,
CCT2, TOMM40, RPS6, RPS14, COX7A2, NME1, KPNB1, PRC1, CHCHD2, NDUFB8, BOP1, GPX4, SLC25A5, DDX39A, GDI2, DNAJC9, SLC7A5P2, MELK, ID3, EEF1E1, RPS26P11, COXFA4, UBA52, DNMT1, ATP5F1EP2,
HNRNPAB, ORM1, EEF1G, PSMG1, NDUFA8, RPL8, CCNB2, F12, CENPF, PSMB7, DYNLL1, EEF1A2, SNAR-A1, CHCHD10, TRAM1, ANXA1, MSH6, RPL38, ACTG1, HSPA1A, NDUFA1, CENPW, PTBP1, MRPS28, DCTPP1,
SEPTIN9, MIF, ELOC, DNAJB11, RAB5IF, NUDT5, ARHGAP27P1, BOLA2, ATP5PB, MCUB, HSP90AA1, COX8A, MRPL12, UBE2T, CKS2, TMEM97, RRM1, BRIX1, NUCLEOLIN, SEM1, ALDOA, COX7B, NAXE, FASN, NUSAP1,
NDUFS5, PSMC1, PSMB3, CCND3, NOP56, GAPDH, SRSF2, SAE1, PARP1, RPL13AP20, SLC16A3, ANP32B, RPL24, TMX2, SNRPA1, PGK1, SSU72, UTP4, KRT19, PAICS, CLPTM1L, CDC37, RPS21, PFN1, MRPS30,
JTB, MT2A, NFKBIA, JMJD8, TMEM147, AURKA, NTAQ1, HSPH1

Study: GSE38376
